Organism: Homo sapiens
Source: Harmonizome dataset LINCS L1000 CMAP CRISPR Knockout Consensus Signatures
Set type: gene perturbation
Association: gene-gene associations by differential expression of gene A following perturbation of gene B
Measurement: gene expression by L1000 assay

Increased expression (250):
CRIP1 CCN2 BHLHE41 SAT1 PLAAT3 TFPI2 CD9 BPHL CXCL9 ID3 RBM34 NEDD9 MGP GPRC5A AGR2 FN1 SPOCK1 PALLD CTSB SH3TC1 CD3D SIRT3 PEBP1 SRC EGR1
UPP1 RPS4Y1 BIK CD81 CRK CXCL13 RGS10 LBH PMEPA1 PHLDA1 BAG3 CD27 PGGHG ERAP2 POU2AF1 CX3CL1 NVL GNPTAB MT1X MZB1 ISG20 NAV2 CD2 EIF2S3 KRT7
LEFTY1 CDKN1A MET SERPINB9 PCDH9 BAMBI AVPI1 CORO1C GBP2 ENO2 PSAP TBC1D8 CARMIL1 FGFR1 ARMCX6 JAG1 OGA S100A10 EIF5A FBN2 IKBKE LSM5 CD79A PDE4D ELF3
LYRM4 RBPMS DHDDS LPP POLG2 TG PYGB FOSB PDE4B CCNA2 NKX3-1 IL2RG SEC14L2 AXL ZMAT3 SELE NRCAM ABCG2 PLAAT4 NRIP3 ABCC3 CXCL5 POPDC3 SERINC5 CDK2AP2
CNPY3 APOL2 EFNA1 PDE9A WARS1 LOXL2 THBS4 MALL PTPRCAP AKAP12 LRP4 TIMP4 ITGAV ATP9A CRLF1 TCIM MAL TRIM16 RCAN1 CMAHP ZMYM2 CSGALNACT1 PUF60 H2AZ2 TRIM22
MXRA7 GPX3 GPX4 MUC5B MCAM NCK1 TOMM20 VWF COG7 TM9SF3 OCA2 SCUBE2 AIM2 ZBED2 RRAS2 PDE8B DDX10 EIF1AY LTB HIP1 H1-0 ALDH7A1 SORBS3 FUCA1 ARHGEF10
PRPH KLF6 BOP1 NDRG1 DMTF1 CYP24A1 BTG2 LTBP2 OCRL NTRK2 GARRE1 HEY1 ATF3 NEBL AKR1C2 CASP2 EZR NKX2-1 NLRP2 SLC12A2 PTGES PRB3 IFRD2 SPARC PSMB9
SEMA3A CRYAB PTPN1 SMAD3 RND1 XPNPEP1 CMPK1 COMP PLAU ZNF430 MID1 CYP1A1 MAPK1IP1L PLA2G2D MPHOSPH8 FER CFLAR IDO1 CD3E TACC2 DNMBP CHKB SULF1 LHFPL2 TIMP3
LMO3 PFKP DSTN RSL1D1 UFM1 CD151 DCBLD2 GRK5 TFF1 PIK3IP1 TFDP2 GSDME STOM DUSP5 DAP3 CTSZ ASPH POU5F1P3 KLHL24 RGS2 FOSL1 DDX5 TSHR PITPNC1 PWP1
TNFRSF10B MAOA CA12 OLFML2B PPIG ETV1 DDIT3 PLPP1 GZMK EYA2 MFNG MT2A TCTN2 MT1H PARN TPD52 HPRT1 AKR1C1 EIF4B SPOCK2 ARFGAP3 UBXN7 ARMCX3 HSP90B1 RIN2

Decreased expression (248):
S100A8 S100A9 GATM MAGEA3 WT1 HOPX RNASE1 NUSAP1 XIC SCGB1D2 CRISP3 CDC42EP3 ITGAM CHI3L1 SERPINA1 TMEM45A HPGD FCER1A FGFR3 DCN CSTA HBD S100A12 POLE2 QPCT
GNAS MEIS1 LCN2 ANPEP ARG1 TMEM158 CEACAM8 CA2 DNAJA3 MINPP1 CRABP2 WLS DEFA4 PERP TCN1 GSTA1 HMGCS2 PIGB H2AX OLFM4 PEG3 FCN1 ANXA4 GOLGA8H MAGEA12
MS4A4A CLC PRDX2 CDS1 SLPI G6PD TACSTD2 TNNT1 GCA ZWINT ALB IFITM3 CLEC7A ZSCAN31 NFE2 MNDA DPYD APOB MANSC1 LAMP5 LMO2 IDH2 CRP CD36 ALOX5
LTF NIBAN1 EHF IL1RN SERPINE2 STK10 GBA1LP CENPU PLBD1 MGAT2 DUT ENC1 TDO2 AGT UGT2B28 EXT1 CDKN2C NRGN SKP2 FGFR2 TYMS SNAI2 SOX11 COMT GAS1
KRT23 MGAM ARID4A FXYD3 NPTX2 TCTA LAPTM4B KLK5 ITGB2 HSDL2 SLC38A1 PDZK1 CADPS2 MACF1 CYP4B1 SPON2 IFI30 PCNA TYROBP MEIS2 GALNT3 LYPD3 HSD17B2 SAMSN1 MFAP5
S100A7 PKP2 WASF1 PLAGL1 EXPH5 TPPP3 EFHC2 ENPEP NHS PRC1 ACSL1 KLK7 CLIC5 MSRB1 PLAT MS4A3 B4GALT5 FKBP4 PEA15 PDZK1IP1 AZGP1 MECOM LOX TCF21 PHACTR2
ATP10D TPSAB1 CPB1 EMX2 CDC7 GPR37 ELANE NIT1 HCRT CXCL8 PLXNC1 MAGI2 AMMECR1 TUBA4A HSD17B6 SUPV3L1 TPBG POGLUT2 AADAC SPINK1 CEACAM6 ALDH1A2 PTGIS TSPAN5 MAF
LEF1 TMEM165 CLEC4A C11orf21 DNMT1 NMU TMSB15A XYLT1 SEZ6L2 PDZD2 CST3 FGL2 ACSL4 HPGDS FSD1 PCSK6 MMP8 MPO CD302 SCGB2A2 ANKRD27 ADH1B PTGER4 RNASE2 PDHX
MB BTBD3 KCNS3 NFATC3 KANK1 PLP2 DKK2 GREB1 AP2S1 RHOBTB3 KATNBL1 CYP4F3 MCM6 ANKRD6 DHRS2 MAP7 S100A2 FZD2 HSPA2 ABCD3 REXO2 SMARCD3 PDGFD VPS13A FPR1
FGR PRKD3 MS4A6A HOXB2 PKM ABHD3 RTN2 SST HMBS DPY19L2P2 SGK1 NDUFB6 DGKZ GRB7 INSM1 MEST SLC27A2 SCGB2A1 SMPX CD300A KLRF1 GPNMB LGALS4

Set: HIPK4
homeodomain interacting protein kinase 4.  (NCBI Entrez Gene Database, 147746)
Link: https://ncbi.nlm.nih.gov/gene/147746
